Gene set: GSE184884_2_v_1_gps2_mouse
Species: Mus musculus (genes given as human orthologs)
Database: Harmonizome dataset RummaGEO Gene Perturbation Signatures
Description: bmdm wt rna seq macrophage strain c57bl/6 control cells vs bmdm gps2 ko il4 rna seq macrophage strain c57bl/6 6h cells (RummaGEO, )
Study: GSE184884
Link: https://rummageo.com/term-search?q=GSE184884
Set type: gene perturbation
Association: gene-gene perturbation associations by differential expression of genes across RNA-seq samples from NCBI GEO
Measurement: gene expression by RNA-seq

Increased expression (1233):
AACS, AARS1, AATF, ABCD2, ABCE1, ABHD16A, ABHD17C, ABLIM1, ABTB2, ABTB3, ACAP1, ACLY, ACOT11, ACSL5, ACSS1, ACTB, ACTG1, ACTN1, ACTR1B, ACTR3, ACY1, ADAM10, ADAM8, ADAM9, ADCY7,
ADCY9, ADD3, ADGRE1, ADGRG4, ADGRL4, ADO, ADORA2B, ADPGK, AEBP2, AEN, AFG2B, AGPAT3, AHCYL2, AHRR, AK2, AKAP1, AKAP7, AKNA, ALAS1, ALDH18A1, ALDH1L2, ALG3, ALKBH1, AMZ1, ANG,
ANGPTL2, ANKS3, ANPEP, ANXA1, ANXA2, ANXA3, ANXA4, AOPEP, AP1B1, AP2A2, AP2M1, APBA3, APBB1IP, APEX1, APMAP, APOBR, APOE, APPL1, AQP9, ARAP2, ARF6, ARHGAP10, ARHGAP12, ARHGAP22, ARHGAP25,
ARHGAP30, ARHGAP4, ARHGAP6, ARHGEF1, ARHGEF7, ARIH1, ARL4C, ARMC6, ARMC7, ARPC5, ARVCF, ASNS, ATAD1, ATF3, ATF4, ATF5, ATG16L1, ATG3, ATG9B, ATIC, ATP13A1, ATP23, ATP6V0A1, ATP6V0C, ATP6V0D2,
ATP8B4, ATRNL1, ATXN7L3B, AUH, AUP1, AXL, AZIN2, B2M, B3GNT7, B4GALT5, BATF3, BCAP29, BCAR3, BCL2, BCL2L1, BEND3, BET1L, BHLHE40, BOP1, BRD2, BRIX1, BRWD1, BSN, BTBD19, BTF3,
BTK, BZW1, BZW2, C10orf143, C18orf54, C1QA, C1QB, C1QBP, C1QC, C3AR1, C5AR1, CA4, CAD, CAMTA2, CAPZB, CARD9, CASP6, CASS4, CAVIN1, CBLB, CCDC137, CCDC22, CCDC8, CCDC86, CCK,
CCL17, CCL2, CCL24, CCND1, CCNH, CCNQ, CCR1, CCR2, CCT2, CCT3, CCT4, CCT5, CCT6A, CCT8, CD151, CD164, CD200R1, CD207, CD274, CD300LB, CD36, CD40, CD44, CD52, CD53,
CD72, CD74, CD80, CD84, CD86, CDC42SE2, CDK18, CDK20, CDK7, CDK9, CDKN1A, CDV3, CEBPA, CEBPB, CEBPZ, CEP68, CERS2, CERS6, CFP, CH25H, CHCHD4, CHD4, CHMP4B, CHST11, CHST14,
CHST3, CHST7, CINP, CISH, CLCN5, CLDN11, CLDND1, CLEC7A, CLIC1, CLIC4, CLINT1, CLK4, CLN5, CLNS1A, CLPTM1L, CLSTN1, CLTA, CLTC, CLUH, CMKLR1, CMTM3, CNBP, CNDP2, COA4, COA5,
COLGALT1, COMT, CORO7, COTL1, COXFA4L3, CPSF3, CREB5, CREBZF, CRYZL1, CSAD, CSF1, CSF1R, CSF2RB, CSF3R, CSK, CSNK2A1, CSNK2A2, CST7, CSTF2T, CTDNEP1, CTPS1, CTSL, CTSS, CTU2, CUL4A,
CWC22, CYB5B, CYB5R1, CYP1B1, CYP2S1, CYP4F22, CYP51A1, CYSTM1, CYTH1, CYTH4, DAB2, DAGLB, DBT, DCAKD, DCTD, DDX10, DDX18, DDX21, DDX5, DDX56, DENND4B, DEPTOR, DET1, DHCR24, DHCR7,
DHRS3, DHRS9, DHX33, DHX35, DHX37, DIAPH2, DIP2C, DKC1, DLGAP4, DNAAF9, DNAJA2, DNAJC11, DNAJC2, DNASE2, DNMT3A, DOCK4, DOK1, DOK2, DOLPP1, DPEP2, DPH2, DSE, DUSP4, DUSP7, DYNLL1,
EBNA1BP2, EEF1A1, EEF1B2, EEF1E1, EEF1G, EEF2, EEF2KMT, EFHD2, EGR2, EHD2, EHD4, EIF2B2, EIF2B3, EIF2S2, EIF2S3, EIF3A, EIF3B, EIF3D, EIF3E, EIF3F, EIF3G, EIF3L, EIF4A1, EIF4A3, EIF4B,
EIF4EBP1, EIF4G2, EIF5, EIF5A, ELAC2, ELMO2, ELOVL1, EMP1, ENPP1, EPB41L1, EPHA2, EPRS1, EPS15L1, ERCC6, ERO1A, ERRFI1, ESRRA, ESYT1, ETS2, ETV3, ETV5, EVI2A, EVI2B, EVL, EWSR1,
EXOSC1, F10, F2RL2, F7, FAM20C, FAM217B, FAM219A, FAM78B, FANCE, FARSB, FASN, FASTKD4, FBL, FBXL14, FCER1G, FCHSD2, FCRL2, FCRLB, FDFT1, FDPS, FEM1A, FEM1B, FERMT3, FGF2, FGR,
FHL3, FILIP1L, FKBP5, FLNA, FLRT2, FLRT3, FLT1, FMNL2, FN1, FOSL2, FOXJ3, FOXN3, FOXRED1, FPGS, FRMD6, FSAF1, FTSJ3, FURIN, FUS, FYN, FZD7, G3BP1, GADD45B, GALNT6, GALNT9,
GAR1, GARS1, GART, GASK1B, GATM, GDA, GEMIN5, GHITM, GJA1, GLRX, GNA15, GNB1, GNB4, GNL2, GNL3, GNPNAT1, GOLGA7, GPALPP1, GPATCH4, GPC1, GPR107, GPR85, GPS1, GRIPAP1, GRN,
GRWD1, GSTO1, GTF2I, GTPBP4, GTPBP8, GYPC, H1-0, H3-3B, HBEGF, HCAR2, HEATR1, HEATR3, HEBP1, HEBP2, HFE, HGH1, HGSNAT, HHAT, HHEX, HHIP, HIPK2, HIVEP3, HLA-DMA, HLX, HMGCR,
HMGCS1, HNRNPA0, HNRNPA1, HNRNPAB, HNRNPC, HNRNPF, HNRNPK, HNRNPLL, HSD17B12, HSP90AB1, HSPA4, HSPA9, HSPD1, HSPE1, HSPH1, HTRA2, IARS1, ID1, ID2, IDI1, IER3, IER5, IER5L, IFFO2, IFI27L2,
IFNGR2, IFRD1, IFRD2, IGF1, IGLON5, IGSF9, IL11RA, IL18RAP, IL1R1, IL1RAP, IL1RN, IL21R, IL31RA, IL33R, IL36R, IL6ST, ILK, IMP3, IMP4, INO80, INPP5A, INSIG1, IPO4, IQCF1, IRAG2,
IRF2, IRF4, IRF5, IRF7, IRF8, ISCA1, ITGAM, ITGAX, ITGB1, ITGB3, ITPK1, ITPKB, ITPRIPL1, ITSN1, ITSN2, JAK2, JARID2, JUN, JUNB, JUND, KAZALD1, KCND3, KCNK13, KCNN4, KCNQ1,
KCTD11, KCTD12, KDM6B, KDM7A, KIAA1191, KICS2, KITLG, KLF16, KLF4, KLF7, KLF9, KMT2B, KPNA4, KPNB1, KTI12, LARP1, LARP4, LAS1L, LASP1, LAT2, LCP1, LDLR, LEMD2, LETMD1, LGALS3,
LIMK1, LITAF, LLPH, LMNA, LMTK1, LPCAT1, LPP, LPXN, LRATD2, LRP12, LRPAP1, LRRC25, LRRC47, LRRFIP1, LRSAM1, LSS, LTB4R, LTV1, LUC7L, LY6E, LYZL4, MACROH2A1, MAEA, MAFB, MAK16,
MALT1, MAML1, MAN1A1, MAN2B1, MAN2B2, MAP2, MAP3K12, MAPKAPK3, MARCHF1, MARCHF3, MARS1, MAT2A, MATK, MATR3, MAX, MBOAT2, MBTPS1, MCF2L, MDH2, MDN1, MED15, MED23, MEF2D, METRNL, METTL1,
METTL2A, MFSD12, MGRN1, MIA2, MINDY1, MINK1, MITF, MKNK1, MMACHC, MMP10, MMP12, MMP13, MOB1A, MOCS2, MOGS, MORC2, MORF4L2, MPG, MRAS, MRC1, MRPL15, MRPL17, MRPL3, MRPL36, MRPL50,
MRPS10, MRPS18B, MRPS23, MS4A14, MS4A4A, MS4A7, MSH5, MSN, MTA2, MTAP, MTCL2, MTDH, MTHFD1L, MTHFD2, MTPN, MTRR, MVD, MVK, MYADM, MYBBP1A, MYC, MYD88, MYH9, MYO1C, MYO1D,
MYO1E, MYO1G, MYO9B, N4BP1, NAA15, NAA20, NAA25, NABP1, NACA, NADK, NAGPA, NARS1, NAT10, NCDN, NCF2, NCF4, NCOR2, NCS1, NCSTN, NDUFAF4, NECAP1, NEK6, NES, NEURL4, NFAM1,
NFE2L1, NFIL3, NFKB1, NFKBID, NFYA, NHERF2, NIBAN2, NIFK, NIP7, NKAPD1, NKIRAS2, NLE1, NMD3, NOA1, NOAZFP, NOB1, NOC2L, NOC3L, NOL10, NOL11, NOL6, NOL9, NOLC1, NOP14, NOP16,
NOP2, NOP56, NOP58, NOTCH1, NOTUM, NPEPL1, NPM1, NPM3, NRROS, NSMF, NSUN2, NT5DC3, NUCLEOLIN, NUDCD2, NUDT3, NUFIP1, NUP62, NXF1, OCSTAMP, ODC1, OLFM1, ORAI1, OSGIN2, OSM, OTUD4,
OXCT1, P2RY1, P2RY14, P2RY6, PA2G4, PABPC1, PACC1, PAK2, PALD1, PALLD, PATL1, PCBP1, PCBP2, PCDH7, PCDHA6, PCID2, PCK2, PCYOX1L, PDCD11, PDCD1LG2, PDCD2, PDGFA, PDGFB, PDIA4, PDPN,
PDRG1, PDXK, PEA15, PECAM1, PEX26, PF4, PFDN2, PFDN6, PFKFB4, PFKP, PFN1, PHB2, PHC2, PHF23, PHGDH, PHLDA1, PHLDB1, PI4KA, PICALM, PIEZO1, PIGW, PIGX, PIK3R1, PILRA, PIM3,
PIP5K1C, PISD, PLA2G12A, PLA2G15, PLAU, PLAUR, PLEK, PLEKHA1, PLEKHA3, PLEKHF1, PLEKHG1, PLEKHO1, PLEKHO2, PLK2, PLK3, PLPP2, PLSCR3, PLTP, PLXDC2, PLXNA3, PLXND1, PMEPA1, PNKP, POLR1B, POLR2M,
POLR3D, POMK, POP1, POP4, PPAN, PPID, PPIL4, PPP1R13B, PPP1R18, PPP1R21, PPP1R3D, PPP1R9B, PPP3R1, PPRC1, PRKAB1, PRKAR1B, PRKCD, PRKD3, PRMT6, PRMT7, PRODH, PRPF19, PRPF31, PRPS1, PRR3,
PRR5L, PSAP, PSAT1, PSD4, PSMB10, PSME3, PSMG3, PSPH, PTBP1, PTCD3, PTGER2, PTGIR, PTGIS, PTGR3, PTGS1, PTMS, PTPN5, PTPN7, PTPRE, PTPRS, PUM3, PURB, PUS7, PUS7L, PWP1,
PWP2, PXDC1, PXN, QNG1, QPCT, QTRT1, RAB11FIP5, RAB19, RAB3IL1, RAB7A, RABGGTB, RACK1, RAE1, RAMP1, RAP1B, RARA, RARG, RARS1, RARS2, RASA1, RASAL3, RASGEF1B, RASGRP4, RASSF1, RBM17,
RBM26, RBM39, RBMS1, RBSN, RCC2, RCL1, RCN1, REEP3, RFT1, RGL1, RGP1, RGS16, RHBDD1, RHBDF1, RHBDF2, RHBDL2, RHOB, RHOC, RHOH, RHOJ, RHOQ, RHOT2, RIC8A, RIN2, RINL,
RIOK1, RIOX1, RIOX2, RIPK2, RLIM, RMI1, RNASE12, RNASE4, RNF114, RNF130, RNF166, RNF180, RNF19B, RNF4, RPL17, RPL35A, RPL4, RPL7, RPL7L1, RPN1, RPS13, RPS18, RPS25, RPS3A, RPS6KC1,
RPS7, RRP12, RRP15, RRP1B, RRP8, RRP9, RRS1, RSL1D1, RSL24D1, RSRP1, RTF2, RUSF1, RUVBL1, RUVBL2, SACK1E, SARS1, SBK1, SCAMP2, SCAMP5, SCIMP, SCN1B, SCN3A, SCO2, SDAD1, SDC4,
SEC22C, SEC61A1, SECISBP2L, SELENOP, SEMA4B, SEMA6D, SENP3, SENP6, SEPTIN9, SERBP1, SERTAD1, SESTD1, SET, SF1, SF3B3, SF3B4, SFT2D2, SGMS1, SH2B2, SH2B3, SH3KBP1, SH3PXD2B, SH3TC1, SHMT2, SINHCAF,
SIPA1L3, SIRPA, SKI, SLC10A3, SLC12A4, SLC12A7, SLC15A3, SLC16A1, SLC16A13, SLC19A1, SLC1A4, SLC1A5, SLC25A13, SLC25A25, SLC25A3, SLC25A45, SLC25A5, SLC29A2, SLC31A2, SLC37A4, SLC38A7, SLC38A9, SLC39A6, SLC3A2, SLC52A2,
SLC66A2, SLC6A9, SLC7A1, SLC7A2, SLC7A5, SLC7A6OS, SLC7A8, SLC9A6, SLC9A8, SLK, SMAP2, SMG5, SMURF1, SMYD5, SNRPD3, SNU13, SNX1, SNX18, SNX2, SNX3, SNX4, SNX5, SNX6, SNX8, SOCS1,
SOCS2, SOCS5, SOCS6, SPI1, SPINT1, SQLE, SREBF2, SRF, SRGN, SRM, SRSF2, SRSF3, SRSF5, SRSF6, SRSF7, SRSF9, SS18, SS18L2, SSBP2, SSBP4, ST6GALNAC4, ST7, STAB1, STAP1, STK38L,
STOML1, STRAP, STRIP1, STRIP2, STRN4, STT3B, STXBP5, SUB1, SURF2, SURF6, SVIL, SYN1, SYS1, SZRD1, TACC2, TAF10, TANC2, TARBP2, TARDBP, TARM1, TARS1, TBC1D13, TBC1D16, TBL3, TBXAS1,
TCEAL8, TCERG1, TCIRG1, TCOF1, TCP1, TEC, TEP1, TET3, TFAP4, TFE3, TFRC, TGFB1, TGFBI, TGM2, THUMPD1, TIAM1, TIFAB, TIMCC, TIMM10, TIMP2, TINAGL1, TIPARP, TK2, TLN1, TLR1,
TLR8, TM2D2, TM6SF1, TMBIM1, TMCC2, TMEM106A, TMEM120B, TMEM126B, TMEM132A, TMEM158, TMEM165, TMEM171, TMEM179B, TMEM202, TMEM243, TMEM250, TMEM26, TMEM268, TMEM273, TMEM50A, TMSB4X, TNFAIP2, TNFAIP3, TNFAIP8, TNFSF12,
TNPO2, TOLLIP, TOMM20, TOMM40, TOMM5, TOMM70, TOR4A, TOX2, TP53BP1, TPCN2, TPM3, TPRKB, TRAF5, TRAPPC14, TRAPPC6B, TREM1, TRERF1, TRH, TRIAP1, TRIB1, TRIM35, TRMT61A, TRNT1, TRPT1, TRPV2,
TSNAX, TSPAN14, TSR1, TSR2, TTC27, TTC39B, TUBA8, TUBB6, TXN2, TXNDC5, TXNIP, U2AF2, UBASH3B, UBE2D3, UBE2G2, UBE2I, UBE2W, UBE3A, UBLCP1, UBQLN4, UBTF, UCK2, UCP2, UFM1, UGCG,
UNC93B1, UNK, UPP1, UQCRC1, URB1, USP14, USP16, USP36, USPL1, UST, UTP15, UTP20, UTP25, UTP6, VAPB, VARS1, VASP, VDAC2, VDR, VMA21, VMA22, VPS52, WARS1, WAS, WDFY2,
WDR1, WDR12, WDR3, WDR41, WDR43, WDR46, WDR75, WDR77, WNK1, WSB2, WTIP, WWC1, XDH, YARS1, YBX3, YKT6, YRDC, YWHAG, YWHAZ, ZC3H12A, ZEB2, ZFAND3, ZFP36, ZFP36L1, ZFYVE19,
ZNF593, ZNF598, ZNF703, ZNF706, ZNHIT6, ZNRF2, ZPR1, ZYX

Decreased expression (1177):
PAIP2, PCLAF, RFC4, POU2F2, ZDHHC18, TTC7A, RAD54L, OAT, MIS18BP1, PSMA5, PPP2R5D, FANCD2, BRIP1, VPS37C, MNS1, MAP2K3, NDRG4, SLC25A37, ARHGEF10L, GYG1, CRELD2, PNRC1, OLFML3, NUDT16L1, SCIN,
SETD3, METRN, SUV39H1, NIPAL3, NECTIN2, ATG13, TRRAP, SNTA1, H2AX, TIPE2, NOTCH4, NSMCE1, H6PD, VAV1, ABCD1, MAN1C1, TPCN1, PRR13, MSH6, CIT, FAM111A, COL4A1, MIS18A, WWP2, GLIPR1,
UQCC2, AURKB, MAGED1, ATP2A3, CCNE2, ADGRL2, SLC46A1, SIVA1, MAD2L1, PLK1, TLR2, PBK, CDKN2C, PASK, CARD19, LMNB1, IRAK2, MTMR11, PRELID1, ALDH2, FNIP1, CDK14, TCN2, RNASEH2B, PLXDC1,
ECT2, DMPK, FYB1, ABCC5, SLC38A6, LRRK1, ATF7IP, PHF19, FOSB, UPF3A, DHX58, SLC25A51, PCNA, SLC25A20, MYO18B, SASH1, BNIP3, CENPX, CBR1, PHKA2, RPA1, NCAPD2, KIF15, SMC2, KNTC1,
NR4A1, KRAS, SAMTOR, CTDSP2, SUMO3, MCM2, TMEM50B, CHAF1A, MPST, PARK7, STMN1, FHOD1, MLEC, LSM2, NQO1, RHOD, ELOVL7, GLTP, DNMT1, STOM, ABCC3, SKA1, SNX33, ETHE1, PLEKHM1,
TRIM25, NR1H3, POR, GGN, SHCBP1, SLC16A3, ZWILCH, EPSTI1, IVD, RAB40C, PARP10, UHRF2, TRAF3IP3, FGFR1, CGNL1, BAG3, SCMH1, NLRC4, HSF2, MAP3K9, CDKN1B, ABHD15, HMGB2, CPED1, ZC3H12C,
BRD9, CKS1B, DDB2, SDC3, MYO10, ANAPC2, MDM2, PPP1R13L, TPI1, GBX2, MSRB1, ACOT7, ACSS2, KIF20A, CREG1, HPF1, ARL6IP1, CTDSPL, TNRC18, CRYBG1, HDLBP, CBX5, DOP1B, STAT4, DCTPP1,
LIG1, MCM3, IPO9, BARD1, FBXL3, PLSCR4, SMPD1, VRK2, GINS3, USP49, PTPN6, PIP5K1B, RASSF4, TMEM38A, ARHGAP18, CPSF6, WDHD1, SELENON, LZTR1, TRIM59, RNF26, ARL5C, ARHGDIB, TUBGCP2, GPR137B,
RUBCNL, MBP, GSS, YPEL5, CMTM4, ANP32E, CEP192, PARD3, TREX1, MAP3K20, PAFAH1B3, F11R, DCK, NF2, SLC25A12, PGK1, MFSD11, ST3GAL5, MACF1, SUSD1, PARP3, TPX2, CERCAM, HSPA5, PTPN18,
RFC5, RALBP1, CTDSP1, LDLRAP1, DLGAP5, HJURP, SORD, GOT2, CDC25B, ANKRD28, DDOST, AGPAT4, TCF19, WDR76, RNF213, EMILIN1, ME2, HCLS1, ATP6V0D1, BASP1, CLMP, ITGA6, DUT, SLC37A2, TBC1D10B,
RBBP4, ATP8A1, CENPW, STK38, NUCB2, HDAC4, BORCS8, ABCA7, CENPQ, ANKLE1, DNAJB1, GGA2, TWSG1, BLMH, OST4, SLC44A1, ANKRD50, PKN1, ITGAV, ATG9A, TTK, GTSE1, ACOX3, KLF11, MTMR14,
PIM1, MFSD6, NEURL3, CDC42EP4, GNG2, REXO5, SLC11A1, ULK1, ABCG1, MAOA, TXNRD1, CCNB1, KLHL6, UBE2K, HAUS4, OIP5, SELENOH, DGLUCY, MARVELD1, TMEM71, RNF141, BTD, PPT2, SLC29A1, CDKN3,
USP25, STX11, LIN9, CHTF18, POLA1, EGLN1, CTSH, BEX3, LPCAT4, GALNT2, BTBD6, SPECC1, FOLR2, SCARB1, MPRIP, NDRG2, RNF145, NMB, UFSP2, PACRG, EDEM1, MSH2, DAP, IKBKG, HERC3,
CDK1, SMC1A, SPAG5, CDS2, SGSH, SURF4, DERL2, PRR11, VSIR, FRRS1, TCEAL9, GSR, PDLIM5, CYFIP2, CDKN2D, TEF, NLRC5, AUNIP, CBX6, DPPA3, RFWD3, TUBG1, APOBEC1, UPF3B, SLC40A1,
MAP4K2, GTF3C5, KIF4A, PRC1, RTP4, RAD51, MCM10, TNFRSF1A, DNAJC3, SPICE1, DHRS1, CLEC4D, NPY, TUBB4B, ULBP1, ACTN4, TSPO, PSEN2, MYCBP2, PITPNA, NSMCE2, BCAT2, KANK2, NRDC, RAD51AP1,
POC1A, PTAFR, AKR1B1, NHSL3, TBL1XR1, GPRC5A, HAUS5, FOXP1, MELK, CENPL, H2AZ1, SLC43A3, RACGAP1, JPT2, BIRC5, CD14, LDHA, SHMT1, SNX7, CDK5RAP2, TOP2A, UBE2C, UCHL1, ERI2, RAD51B,
MED16, HK1, TAX1BP1, RNF2, NINJ1, CAMKK2, LPCAT3, LPL, PACSIN2, UTRN, TEDC1, CENPK, NUSAP1, SMPDL3A, HSP90B1, ITPR2, GLA, CDCA3, IQGAP3, B4GALT6, CLEC12A, HMGCL, SACK1F, CHD3, AK1,
ITPR3, TRIM56, COL4A2, MPV17L2, ORAI2, SOD2, ESPL1, AMOT, NASP, CDCA2, SNRNP25, CTNNB1, NCK2, BUB1B, ZBTB20, FNBP1L, HMOX2, HPGD, CENPI, PDE7A, PRIM1, STX2, SYCE2, CCHCR1, CEP55,
KLF2, CEP85, SPC24, TMEM192, SCARB2, NMRAL1, FBXO5, POLE2, GDF3, FAM110A, LRP5, FECH, SDC1, PRDX1, ASS1, FOXM1, ERCC6L, NUMA1, PLXNB2, ITGB7, ATP5IF1, ADIPOR1, PDIA3, FANCB, ACOD1,
SLC6A8, PGAM1, VIM, SAPCD2, PNPLA2, ACOT13, CCNG2, PCP4L1, ADGRE5, ENTPD5, DBF4, KIF2C, TMEM254, VEGFB, RNPEP, ALDOC, AVPI1, NUF2, INPPL1, CENPE, KIF14, CDK2, GPRC5B, JAG1, HMGA1,
CRELD1, DAPK1, SHTN1, TXN, GEN1, HMOX1, NUDT22, UGDH, GAS6, E2F7, HAUS6, ZFP36L2, DONSON, CLSPN, PMM1, MYLIP, P4HA2, EEIG1, NUCB1, CSPG4, CD93, SNX27, ESD, CD24, PLEKHG3,
NCEH1, INCENP, SEPHS2, STIL, PPP6R1, CIP2A, ASB2, MIEN1, TPRA1, CXCR4, BCL11B, SGO1, TMEM43, RXRA, TNIP1, IRF2BPL, ANLN, AHNAK2, PLIN3, ALOX5AP, SLC39A8, XAF1, MAPKAPK2, RAB5IF, PSMD2,
TMEM163, NANS, SKA3, C1orf198, CBR3, SPP1, SRXN1, IFI35, MKI67, CKAP2L, PTPRA, GINS2, RALA, MMS22L, BRD8, RASA4, BCL2L11, HDGF, EMILIN2, EME1, KIF20B, SNX10, PARPBP, CD302, COL4A5,
NUDT4, LTBP3, OLFML2B, RAB7B, CD300A, COLEC12, DUSP23, ESCO2, PTPN22, GAA, UBE2E3, S100A4, HMGN2, ARHGEF39, RFC1, MANF, PMF1, SPIDR, TUBGCP4, TP53INP2, KIF18B, NQO2, TONSL, ACD, NHERF1,
MPP1, AKIP1, CX3CR1, SLF2, RPS6KA5, PACS1, TK1, CDC20, PALM2AKAP2, MCL1, STX5, FNIP2, MAST2, PROCR, HMGA2, RTN3, PRMT2IP, GALNT12, PANX1, PADI4, IL2RG, KIAA0586, SEC11C, CCDC34, GCLM,
PIR, RAPGEF6, CCNE1, ZNRF1, ADK, BNIP3L, MMP19, PPP1R2, PRIM2, GPSM2, CAV2, ALDH9A1, MCM7, IFT22, EXO1, PYGL, STAT1, NT5DC2, SFMBT1, IFT80, PIK3CD, SBNO2, PARP9, ITGA5, ADAR,
RFC2, CEP78, KLHL24, GDE1, ENKD1, FLII, MARCKSL1, SPC25, UBXN8, SLC24A3, MXI1, CD5L, ITGA8, HELLS, TIFA, PAK1IP1, BLVRB, DNAJB12, GRINA, CDCA7L, CCNF, C1orf54, C19orf38, ANKRD13A, MYBL2,
CDCA5, ERGIC1, CMC2, ATG101, SMAD6, EEPD1, RAB32, DUSP1, DGKD, SLCO4A1, TBC1D15, HMGB1, MIS12, SLBP, ADSS1, UBA7, PSD3, RELL1, TMED1, CAV1, PPP1R12B, LRP1, TICRR, CENPN, ASPM,
ARHGEF6, CENPO, KIF22, PARP14, MBOAT1, FRYL, BCL7A, UGP2, OSER1, ABCB7, SLC22A4, AP1S1, ABCB1, DOCK8, PPT1, SETD7, SYNGR1, PFKL, DNA2, RNH1, MOCOS, PTGR1, PID1, MASTL, TALDO1,
MFGE8, E2F2, SLC16A10, TMED8, SAE1, DNAJC15, UBE2L6, PSTPIP2, RRM1, PDIA6, EGR1, FIGNL1, STEAP3, ARHGAP15, SPDL1, PSIP1, HPSE, NOCT, PRDX5, ABCB6, CENPP, ASPH, CCNB2, B3GNT8, RAB20,
BAG6, LIN54, CD99L2, GPS2, SOD1, FAM174A, SNCAIP, CEP170B, DSN1, ATP1A1, NSL1, PRSS16, DNAJC9, SAMHD1, RAB34, ECI2, GALNT7, BAP1, E2F8, CYB5A, FCHO1, PYGB, SEMA4D, CKAP2, TRPV4,
PKM, OIT3, SGMS2, HROB, RAB29, EEIG2, VCP, HDAC6, GPX4, FANCI, PLCB4, HINT1, TOR1AIP2, SDF2L1, EIF2AK2, ABCA1, FLOT2, AGAP1, TRMT2B, ITGB5, OTULINL, RETREG1, UHRF1, KIF11, ALOX5,
NELFCD, ERO1B, ZW10, MAK, NSD2, RPN2, TRAIP, PTGES, DHFR, POU6F1, SLC48A1, PEF1, PTDSS2, TFDP2, E2F1, LARP7, HMMR, CADM1, CASK, ARRDC3, GHDC, YPEL3, BRCA1, DEPDC5, LIMD2,
ANKRD44, EZH2, NCAPH2, S100A9, TSKU, PRKCB, CLN6, HPGDS, WDR90, TMCC3, HAUS1, RAD54B, SKA2, XYLT2, POLD3, SLC26A1, IMPDH1, NLRC3, TRAFD1, SLC8A1, PNPLA7, DOCK5, TATDN2, SQSTM1, RRM2,
SYK, NR1D2, POLA2, MAGT1, RTEL1, ADISSP, ADSS2, LETM1, UQCRH, BAZ1B, SUSD3, NOD1, NECTIN1, HELZ2, POLE, CARD11, FGD3, TACC3, TMEM63B, CXCL16, CACNG8, RESF1, CDC25C, TRIM16, AGL,
FEN1, CHMP5, PARP12, LRR1, HCK, RNF149, NDC80, AMOTL1, BTG1, UBAP1, CSNK1E, SPTSSA, GINS1, ATAD2, CORO2A, RNF128, MGST3, KIAA0232, DNASE1L1, SUCLA2, IDH1, DNER, RPA2, NCAPG2, LAMC1,
TBC1D2, NEDD4L, DEPDC1B, FUCA1, SLC49A4, P4HB, PSMD1, TINF2, LTF, WDTC1, CFAP20, LRRC20, SLC8B1, RCBTB2, RNF144B, CALR, PLIN2, TMEM120A, STX3, CTC1, CDCA8, C5AR2, DNAJB11, CDC45, RETREG3,
USP5, BUB1, GMEB2, CXCL14, POLQ, NCAPG, VEGFA, PXYLP1, AURKAIP1, ERI1, RBL1, FUCA2, GMNN, SMTN, CANX, ICOSLG, TMEM276, RIMS3, MERTK, NADK2, MIF, TNS1, KIF1C, MGST2, TP53I13,
TUT4, NCAPH, KIF23, ABHD12, FBXL4, DNAJB14, ESAM, ALDOA, PLOD3, ADAP1, ABR, CCNA2, CENPS, NEK2, HEXB, SGIP1, PLCD3, TMEM38B, MYCL, TMED10, ID3, TXNDC12, PCDHGC3, CD180, AP5S1,
ZNF367, RSPH9, SGO2, SORT1, REXO2, C1orf21, BCKDK, TMEM271, CHEK2, HASPIN, PAPSS2, SRGAP3, CKS2, AURKA, FAM234A, MIP, STAT2, HAT1, DNPEP, FAF1, SELPLG, BST1, UVRAG, NFKBIA, ZFAND4,
PBDC1, FANCA, PCDHGC4, TYMS, GSN, NANOS1, C19orf47, CTPS2, CENPF, ITGAL, DIAPH3, ZDHHC14, FNBP1, UBTD1, TRIM37, MTFR2, PLK4, MXD3, CLEC4E, SELENOK, TCTN3, ENDOD1, ACADL, CDC6, GMDS,
DYRK3, RRAS, DAD1, HELB, TRAPPC1, STIM1, FAM3C, SMC4, ARHGAP27, S1PR2, BHLHE41, PLEKHH3, IRF9, FAM241A, RIGI, STMP1, RAP2A, CASTOR2, KAT2B, PARP8, RUFY1, NUCKS1, CASP3, EGLN3, RHOA,
ZNF414, SLC25A10, PLOD1, UTP3, RAB3GAP2, HSD17B4, CDK19, H2AZ2, MCM5, TBC1D23, ARHGEF40, SMIM14, FABP7, PAQR7, FCGR1A, LPIN2, TRAF1, GALC, RAPGEF1, FOS, MAP1LC3B, TROAP, CKAP5, LRRC75A, RRAD,
KPNA2, PTPRO, SESN1, CSRP1, CAPN5, ASF1B, MSANTD3, CENPH, ILRUN, ANXA5, ATP2B1, NUP133, CALCRL, N4BP2L1, BUB3, TPD52, DGKZ, ANAPC5, BSG, ARHGAP19, CHEK1, DTL, FTH1, MCM6, CHAF1B,
B3GNT3, OAZ1, SLC44A2, MKNK2, CD82, CPE, CENPM, HTATIP2, PLD2, PIMREG, SNX15, GBE1, SMS, NEIL3, RAD18, MCOLN3, CCND3, UAP1L1, LONRF3, RAPSN, KNL1, PKMYT1, LIPA, CMAS, OAS3,
BET1, IL10RA, PGM2L1, WDR62, PRDX4, TMEM86A, SPRY2, EEF1A2, KNSTRN, CENPA, HBP1, PTMA, STAC2, YWHAH, TMPO, DMWD, ATAD5, PLCG2, IK, USF1, MAP3K14, MTCH1, MDH1, LHFPL2, SLC43A2,
MAPRE2, LSP1, NAV2, HAUS3, GNPTAB, HACD2, DEK, FTL, HSD17B11, ORC6, PGM1, PTTG1, PSMB8, RASGRP3, DOCK10, HPRT1, PIK3R5, MICU1, GINS4, JADE1, DARS2, NAP1L1, ARHGAP24, SP100, RPAIN,
CARMIL1, PGD
